Organism: Homo sapiens
Source: Enrichr library Drug Perturbations from GEO
Set type: genes differentially expressed after treatment with a drug or compound
Resource: http://www.ncbi.nlm.nih.gov/geo/

Up-regulated or higher (321):
ABLIM1, ACAT1, ACTB, ACTG1, ADM, ADSL, AFP, AHCY, AHSA1, AKAP12, AKR1C2, ALDOA, ANXA2, AP2S1, APEX1, APOC2, ASPSCR1, ATIC, ATP5F1A, ATP5F1B, ATP5MC1, ATP5MC3, ATP5MF, AURKA, BIRC5,
CALM2, CAP1, CBFB, CCL20, CCN2, CCNB2, CCT2, CCT4, CCT7, CCT8, CDC123, CDC20, CDK1, CDKN3, CENPA, CFAP20, CFL1, CHCHD2, CKS1B, CKS2, COPS2, COX4I1, COX7A2L, COX8A, CPB2,
CSE1L, CTSH, CYC1, DBI, DDX21, DDX39A, DHRS2, DHX15, DKC1, DLK1, DNAJB1, DTYMK, ECHS1, EEF1A1, EEF1B2, EIF2S2, EIF3E, EIF3H, EIF3I, EIF4A1, ENC1, ENO1, ERH, ETFB, FAU,
GAPDH, GDI2, GINS2, GLA, GLDC, GLO1, GMNN, GOT2, GPX3, GSTO1, GTF3A, H2AZ1, H3-3B, H4C3, HAMP, HEY1, HMGA1, HMGA2, HMGN1, HMGN2, HMOX1, HNRNPA2B1, HNRNPAB, HNRNPDL, HNRNPM,
HSP90AA1, HSP90AB1, HSPD1, HSPE1, ID1, IER2, IER3, IFITM2, IFITM3, IFNGR2, IGF2, IGFBP1, IMPDH2, IPO5, JPT1, KARS1, KHDRBS1, KRT18, KRT19, LDHA, LGALS1, LGALS3, LSM3, MAGED1, MAPK6,
MAPRE1, MCCC2, MCL1, MCM2, MCM3, MCM5, MDH1, MDH2, MGST2, MIF, MORF4L2, MPHOSPH6, MRPL23, MRPL3, MRPS35, MRTO4, MT1H, MT1X, MT2A, MTCH1, MTCH2, MTHFD1, MXRA7, NCAPG, NDUFA2,
NDUFAB1, NDUFB2, NDUFC1, NDUFC2, NDUFS5, NDUFS6, NDUFV1, NME1, NME1-NME2, NONO, NQO1, NUP107, NUSAP1, OAZ1, ODC1, ORM1, PAICS, PBK, PCNA, PGAM1, PGK1, PGM1, PHB1, PHB2, PLIN2,
PLK1, PMPCB, POLR1D, POLR2E, POP7, PPA1, PPA2, PPIA, PPIF, PRC1, PRDX1, PRDX2, PRDX3, PSMA2, PSMA3, PSMA5, PSMB2, PSMB3, PSMB5, PSMB7, PSMC2, PSMD12, PSMD14, PSMD2, PSME1,
PSMG2, PTTG1, RAB11A, RAB5IF, RAC1, RAE1, RAN, RANBP1, RBBP7, RBMX, RBX1, RFC3, RFC4, RHOB, RNASEH2A, RPA1, RPA3, RPL10A, RPL11, RPL12, RPL14, RPL18AP3, RPL21, RPL22, RPL27,
RPL27A, RPL29, RPL30, RPL35, RPL37A, RPL41, RPL5, RPL7A, RPP30, RPS10, RPS13, RPS15, RPS15A, RPS16, RPS17, RPS18, RPS21, RPS23, RPS26, RPS28, RPS3, RPS4X, RPS4Y1, RRM1, RRM2,
RUVBL2, SEM1, SEPTIN9, SERPINA3, SERPINA7, SERPINE1, SFN, SFPQ, SLC25A3, SLC25A5, SLC2A1, SLC7A5, SNRPA, SNRPB, SNRPD2, SNRPD3, SNRPE, SNRPF, SNRPG, SNX5, SOD1, SPP1, SQOR, SRSF2, SRSF6,
SRSF7, STARD7, STK24, SUB1, SUPT16H, TALDO1, TARDBP, TFRC, TGFBI, TIMM8B, TIMP1, TKT, TMEM147, TMEM258, TMSB10, TOMM20, TOP1, TOP2A, TPI1, TPX2, TRA2B, TRAP1, TRAPPC2L, TRIP13, TUBB,
TUBB3, TUBB4B, TUFM, TXN, TXNRD1, TYMS, UBE2C, UBE2I, UBE2L3, UBE2S, UQCR10, UQCRC2, UQCRFS1, UQCRQ, USP14, VDAC3, XPO1, XRCC5, YBX1, ZNF706, ZWINT

Down-regulated or lower (279):
A2M, AARS1, ABCB1, ACLY, ACOT2, ADH6, AGT, AHSG, AKR1B1, AKR1B10, AKR1C1, AKR1C3, ALDH18A1, AMBP, ANXA4, APOA1, APOA2, APOB, APOC3, APOE, APOH, APOM, ARF4, ARSL, ASGR2,
ASL, ASNS, ATP1A1, ATP1B1, ATP1B3, ATP6V0E1, AUP1, AZGP1, BNIP3L, BSG, C2, C3, C4A, C4BPA, CANX, CAT, CCT3, CD164, CD46, CDIPT, CEBPB, CERS2, CFB, CIDEB, CLIC1,
CLTC, CLU, COASY, COMT, CORO1C, COX6A1, COXFA4, CYP27A1, CYP3A7, DCXR, DDOST, DHCR24, DHCR7, DNAJB9, DPP4, DSG2, DSTN, DUSP9, EBP, ECH1, EDF1, EEF1D, EFNA1, EIF1, EIF4G2,
ELOVL5, ELP1, EPAS1, EPHX1, ERG28, ERP29, ETF1, ETNPPL, F10, F2, F5, FABP1, FDFT1, FDPS, FGA, FGB, FGFR4, FTH1, FXYD2, GABARAP, GAMT, GC, GGCX, GGH, GHITM,
GPC3, GPER1, GPX2, GPX4, GSN, GSTA1, H1-0, H2AC18, H2AC6, H3P6, HEBP1, HIF1A, HINT1, HLA-A, HLA-B, HLA-C, HLA-G, HMGCR, HSD17B12, HSD17B2, HSP90B1, HSPA1B, HYAL1, HYOU1, IARS1,
IDH1, IDI1, IL17RB, IL32, ITIH3, ITM2B, JUND, KDELR2, KLHDC2, LAPTM4A, LCAT, LGALS2, LGALS3BP, LIPA, LOC100507328, LSS, MAN1A1, MANF, MAP1LC3B, MGAT2, MMD, MORF4L1, MPC1, MPST, MSMO1,
MSRB1, MVD, MYC, MYL12B, MYL6, NEU1, NFKBIA, NGRN, NHERF1, NOMO2, NPC2, NR1H4, NR2F6, OS9, P4HB, PABPC3, PCBP2, PCK2, PCNP, PDHB, PDIA3, PDIA4, PDIA6, PEBP1, PGC,
PGD, PGRMC1, PHYH, PPIB, PPP4C, PRKAR1A, PROC, PSAP, PSAT1, PTP4A2, PTTG1IP, RAB17, RAB1A, RAB6A, RACK1, RARRES2, RBP4, RELN, REPIN1, RPL13, RPL15, RPL17, RPL18, RPL23, RPL23A,
RPL32, RPL34, RPL36, RPL36A, RPL36AL, RPL37, RPL39, RPL4, RPL7, RPL8, RPLP1, RPLP2, RPN2, RPS11, RPS14, RPS19, RPS25, RPS27, RPS27L, RPS29, RPS5, RPS6, RPS8, S100P, SAA4,
SARAF, SC5D, SCAND1, SCD, SDF2L1, SEL1L, SELENOF, SELENOP, SELENOT, SEPTIN2, SERINC3, SERP1, SERPINA1, SERPINA4, SERPINA5, SERPINA6, SERPINB1, SERPINC1, SERPIND1, SERPINF1, SHMT2, SLC31A1, SLC35B1, SLC5A3, SNHG32,
SOAT2, SPINK1, SQLE, SSR1, SSR4, SULT1A4, TF, TFPI, TFR2, TM4SF5, TM7SF2, TM9SF2, TMBIM6, TMED2, TMEM59, TPT1, TRAM1, TRIB3, TSPAN3, TSPAN6, TST, TTR, UBB, USO1, VAMP8,
VTN, WARS1, XPOT, ZFR

Set: Dmnq   (2,3-Dimethoxy-1,4-naphthoquinone) 3136 human GSE6907 sample 3527
Study: GSE6907
